# Produced peptide fold phospho categories, PMC6844070 (Table1)

Organism: Homo sapiens
Source: Enrichr library Table Mining of CRISPR Studies
Set type: hits from tables of published CRISPR screens

Genes (19):
ADAM17 AHNAK ANKS1A ARFIP1 ARHGAP35 BCAR3 CLASP2 CTNNA1 DDX20 KANK2 LIMD1 MAPK1 MAPK3 NUP214 PARD3 POLA1 SOS1 TPR XPC

Study: PMC6844070
